Organism: Mus musculus
Source: Enrichr library SysMyo Muscle Gene Sets
Set type: genes differentially expressed in disease samples or models against controls
Resource: http://sys-myo.rhcloud.com/

Down-regulated or lower (160):
Alpk2, Hfe, Col5a2, Matn2, Rasal2, Epas1, Lims2, Pkp4, Col5a3, Rap1gap2, Nt5dc3, Egfr, Dock9, Col4a4, Pde7a, Dok7, 4930481A15Rik, Gpihbp1, Col6a2, Col5a1, Evl, Ccdc28b, Ppp1r3c, Cpeb1, Pde2a,
Asb5, Lynx1, Slc7a8, Gsto1, Slc9a2, Endog, Fndc5, Mcf2l, Chd7, Tlcd3b, Plvap, Arl2bp, Txnrd3, Dnajb5, Asb2, Scn2b, Klf9, Klf13, Penk, Adh1, Gck, Ankrd9, Col3a1, Col4a1, Foxo1,
Thpo, Fahd2a, Nmb, Cytl1, Mterf2, Pfkfb4, Slc60a1, Dmpk, Coq10a, Card19, Pxdn, Col15a1, Ankrd44, Ifngr1, Fbln7, Slc35e4, Slc16a9, Plaat3, Hddc2, Fam107a, Dusp8, Kcnb1, Smarca1, Gask1b, 2900009J06Rik,
Ppp1r12b, Otub2, Prxl2b, Lrp11, Lonrf3, Fam124a, Dhrs11, Adck1, Crlf1, Clec16a, Arhgap24, Lzts2, Dut, Siae, B4galt1, Prkcd, Gramd1a, Rilp, Tril, Kyat1, Fkbp5, Aff1, Yif1b, Kank3, Spns2,
Pkdcc, Zbtb16, Pnck, Igdcc4, Mertk, Adgrl4, Vmp1, Cxcl14, Epb41l4b, Tmem52, Phlda3, Tfcp2l1, Ramp2, Col4a2, Adgrf5, Col18a1, Dkk3, Ca4, Metrn, Nrep, Col1a1, Cyp27a1, Rbp7, Hr, Mast2,
Picalm, Tcf7l1, Fdx1, Pdk4, Gm16364, Prrt1, Ucp3, Vldlr, Abhd11, Usp6nl, Trp53inp2, Plin3, Sult1a1, Col6a3, Rab7, Lama3, Klf15, Timp4, Frat2, Pnkd, Bmal1, Pcnx1, Smox, Slc16a3, Npc1,
Col4a3, Klhl30, Spns3, Col4a5, Tstd3, A830052D11Rik, Dusp3, Celsr2, Phka1, Plin4

Gene set: MGS1476 Murine skel muscle collagen induced arthritis 10mpkg prednisolone treated v WT E-MTAB-1765
Study: E-MTAB-1765
